Essential for glioblastoma invasion in U-138MG, Cells grown in a transwell with matrigel and allowed to invade toward a higher concentration of serum in the bottom chamber
Homo sapiens, BioGRID ORCS

Cells were grown in a transwell with matrigel and invading vs non-invading populations were separated.|Hit genes were those whose KO led to significant enrichment in the non-migrating cell population compared to the migrating population,  suggesting the gene is essential for glioblastoma invasion.

Cells: U-138MG (Glioblastoma Cell Line)
Setup: Other, 36 Hours, Cells grown in a transwell with matrigel and allowed to invade toward a higher concentration of serum in the bottom chamber
Phenotype: cell migration
Library: Human CRISPR Deletion Library - Drug targets, kinases, phosphatases and Human CRISPR Deletion Library - Trafficking, mitochondrial, motility (CRISPRn, knockout, Cas9)
Format: Pool, phenotype screen
Genes scored: 4574
Analysis: CasTLE
Hit criterion: Score.4 (FDR) = 1.0
Study: Prolo LM (2019), PMID 31570734

Hits (52):
- RPL12 (ribosomal protein L12): CasTLE Score 108
- RPL18 (ribosomal protein L18): CasTLE Score 85.9
- MAP4K4 (mitogen-activated protein kinase kinase kinase kinase 4): CasTLE Score 84.8
- RPS29 (ribosomal protein S29): CasTLE Score 74.2
- RSL24D1 (ribosomal L24 domain containing 1): CasTLE Score 71.5
- RPL34 (ribosomal protein L34): CasTLE Score 64.7
- RPL24 (ribosomal protein L24): CasTLE Score 60.8
- SEH1L (SEH1 like nucleoporin): CasTLE Score 60.2
- RPL23 (ribosomal protein L23): CasTLE Score 59.4
- RPL10A (ribosomal protein L10a): CasTLE Score 58.9
- AARS1 (alanyl-tRNA synthetase 1): CasTLE Score 57.6
- NARS1 (asparaginyl-tRNA synthetase 1): CasTLE Score 57.2
- RBMXL1 (RBMX like 1): CasTLE Score 57
- ACTR2 (actin related protein 2): CasTLE Score 56.6
- RPL8 (ribosomal protein L8): CasTLE Score 55.5
- ABCE1 (ATP binding cassette subfamily E member 1): CasTLE Score 54.6
- RPL37 (ribosomal protein L37): CasTLE Score 53.5
- TAOK1 (TAO kinase 1): CasTLE Score 53.2
- RPL11 (ribosomal protein L11): CasTLE Score 50
- RPS19 (ribosomal protein S19): CasTLE Score 49.5
- DHX30 (DExH-box helicase 30): CasTLE Score 47
- RPL31 (ribosomal protein L31): CasTLE Score 46.9
- NGLY1 (N-glycanase 1): CasTLE Score 45.7
- RPS11 (ribosomal protein S11): CasTLE Score 45.5
- CAP1 (cyclase associated actin cytoskeleton regulatory protein 1): CasTLE Score 45.4
- RPS20 (ribosomal protein S20): CasTLE Score 44.8
- GAPDH (glyceraldehyde-3-phosphate dehydrogenase): CasTLE Score 44
- MRPL43 (mitochondrial ribosomal protein L43): CasTLE Score 42.3
- RPL27 (ribosomal protein L27): CasTLE Score 41.7
- RPL4 (ribosomal protein L4): CasTLE Score 39
- RPL17 (ribosomal protein L17): CasTLE Score 38.3
- RPL15 (ribosomal protein L15): CasTLE Score 37.9
- XPO1 (exportin 1): CasTLE Score 37.8
- ABCF1 (ATP binding cassette subfamily F member 1): CasTLE Score 36.3
- BTAF1 (B-TFIID TATA-box binding protein associated factor 1): CasTLE Score 35.9
- GGPS1 (geranylgeranyl diphosphate synthase 1): CasTLE Score 35
- CKS1BP3 (CDC28 protein kinase regulatory subunit 1B pseudogene 3): CasTLE Score 32.9
- CDK9 (cyclin dependent kinase 9): CasTLE Score 30.4
- EEF2 (eukaryotic translation elongation factor 2): CasTLE Score 30.3
- CDK1 (cyclin dependent kinase 1): CasTLE Score 30.1
- HARS1 (histidyl-tRNA synthetase 1): CasTLE Score 29
- EFL1 (elongation factor like GTPase 1): CasTLE Score 28.1
- PPP1R8 (protein phosphatase 1 regulatory subunit 8): CasTLE Score 28.1
- TRAPPC3 (trafficking protein particle complex subunit 3): CasTLE Score 27.6
- PDGFRA (platelet derived growth factor receptor alpha): CasTLE Score 26.7
- PFN1 (profilin 1): CasTLE Score 26.6
- FCGR1BP (Fc gamma receptor Ib, pseudogene): CasTLE Score 26.3
- YARS1 (tyrosyl-tRNA synthetase 1): CasTLE Score 25.2
- NSF (N-ethylmaleimide sensitive factor, vesicle fusing ATPase): CasTLE Score 25.1
- SNU13 (small nuclear ribonucleoprotein 13): CasTLE Score 24.7
- LSM6 (LSM6 homolog, U6 small nuclear RNA and mRNA degradation associated): CasTLE Score 24.1
- ARPC3 (actin related protein 2/3 complex subunit 3): CasTLE Score 24.1
